Gene set: thioridazine-2690
Species: Homo sapiens
Database: Harmonizome dataset CMAP Signatures of Differentially Expressed Genes for Small Molecules
Set type: small molecule perturbation
Association: gene-small molecule associations by differential expression of gene following small molecule perturbation
Measurement: gene expression by microarray

Increased expression (100):
- PLEKHF1 (pleckstrin homology and FYVE domain containing 1)
- SPP1 (secreted phosphoprotein 1)
- ZFP36L1 (ZFP36 like 1 zinc finger CCCH-type)
- COLQ (collagen like tail subunit of asymmetric acetylcholinesterase)
- FTH1 (ferritin heavy chain 1)
- KLK7 (kallikrein related peptidase 7)
- NHLH2 (nescient helix-loop-helix 2)
- ARID5B (AT-rich interaction domain 5B)
- NT5E (5'-nucleotidase ecto)
- RAB11FIP5 (RAB11 family interacting protein 5)
- TNFRSF11B (TNF receptor superfamily member 11b)
- STON1 (stonin 1)
- MTUS1 (microtubule associated scaffold protein 1)
- CXCL8 (C-X-C motif chemokine ligand 8)
- NFKB2 (nuclear factor kappa B subunit 2)
- PAPOLB (poly(A) polymerase beta)
- SIPA1L1 (signal induced proliferation associated 1 like 1)
- UCP3 (uncoupling protein 3)
- SAT1 (spermidine/spermine N1-acetyltransferase 1)
- PAPSS2 (3'-phosphoadenosine 5'-phosphosulfate synthase 2)
- THBS1 (thrombospondin 1)
- CD83 (CD83 molecule)
- NR4A3 (nuclear receptor subfamily 4 group A member 3)
- LAX1 (lymphocyte transmembrane adaptor 1)
- IFIT3 (interferon induced protein with tetratricopeptide repeats 3)
- OASL (2'-5'-oligoadenylate synthetase like)
- GEM (GTP binding protein overexpressed in skeletal muscle)
- IL24 (interleukin 24)
- ZMIZ2 (zinc finger MIZ-type containing 2)
- BTG2 (BTG anti-proliferation factor 2)
- TRIM2 (tripartite motif containing 2)
- NR4A1 (nuclear receptor subfamily 4 group A member 1)
- MAFF (MAF bZIP transcription factor F)
- CREM (cAMP responsive element modulator)
- SLC9A2 (solute carrier family 9 member A2)
- GNLY (granulysin)
- MMRN2 (multimerin 2)
- LGALS3 (galectin 3)
- EGR3 (early growth response 3)
- PDGFA (platelet derived growth factor subunit A)
- BIRC3 (baculoviral IAP repeat containing 3)
- MYO1D (myosin ID)
- PHACTR1 (phosphatase and actin regulator 1)
- HOXD13 (homeobox D13)
- ANXA2 (annexin A2)
- PDE4DIP (phosphodiesterase 4D interacting protein)
- NTRK3 (neurotrophic receptor tyrosine kinase 3)
- NPC1 (NPC intracellular cholesterol transporter 1)
- PIP5K1B (phosphatidylinositol-4-phosphate 5-kinase type 1 beta)
- PPP1R15A (protein phosphatase 1 regulatory subunit 15A)
- MAPT (microtubule associated protein tau)
- GFER (growth factor, augmenter of liver regeneration)
- CD70 (CD70 molecule)
- LPAR1 (lysophosphatidic acid receptor 1)
- ANXA2P2 (annexin A2 pseudogene 2)
- CYFIP2 (cytoplasmic FMR1 interacting protein 2)
- SEC24A (SEC24 homolog A, COPII component)
- IFIT1 (interferon induced protein with tetratricopeptide repeats 1)
- NFKBIA (NFKB inhibitor alpha)
- EPHA4 (EPH receptor A4)
- TUBB2A (tubulin beta 2A class IIa)
- ENPP2 (ectonucleotide pyrophosphatase/phosphodiesterase 2)
- IFIT2 (interferon induced protein with tetratricopeptide repeats 2)
- KYNU (kynureninase)
- EPAS1 (endothelial PAS domain protein 1)
- CCL4 (C-C motif chemokine ligand 4)
- SQSTM1 (sequestosome 1)
- F2RL2 (coagulation factor II thrombin receptor like 2)
- RHOB (ras homolog family member B)
- CEACAM5 (CEA cell adhesion molecule 5)
- AZGP1 (alpha-2-glycoprotein 1, zinc-binding)
- PRSS21 (serine protease 21)
- CCL20 (C-C motif chemokine ligand 20)
- EGR2 (early growth response 2)
- NR4A2 (nuclear receptor subfamily 4 group A member 2)
- TRO (trophinin)
- KLF2 (KLF transcription factor 2)
- UAP1L1 (UDP-N-acetylglucosamine pyrophosphorylase 1 like 1)
- PDX1 (pancreatic and duodenal homeobox 1)
- GBP2 (guanylate binding protein 2)
- DUSP4 (dual specificity phosphatase 4)
- FAM114A1 (family with sequence similarity 114 member A1)
- TNFAIP6 (TNF alpha induced protein 6)
- DNAJB5 (DnaJ heat shock protein family (Hsp40) member B5)
- CXCL3 (C-X-C motif chemokine ligand 3)
- RCAN1 (regulator of calcineurin 1)
- RPL23AP32 (ribosomal protein L23a pseudogene 32)
- LZTS1 (leucine zipper tumor suppressor 1)
- MUC6 (mucin 6, oligomeric mucus/gel-forming (gene/pseudogene))
- ASPH (aspartate beta-hydroxylase)
- NAB1 (NGFI-A binding protein 1)
- SGK1 (serum/glucocorticoid regulated kinase 1)
- IL1R1 (interleukin 1 receptor type 1)
- PHLDA1 (pleckstrin homology like domain family A member 1)
- MXD4 (MAX dimerization protein 4)
- RELB (RELB proto-oncogene, NF-kB subunit)
- PRKAG2 (protein kinase AMP-activated non-catalytic subunit gamma 2)
- STX11 (syntaxin 11)
- IER3 (immediate early response 3)
- TRD (T cell receptor delta locus)

Decreased expression (99):
ADGRA3, AGPAT3, ALDH5A1, ANKRD55, AP5S1, ARHGEF3, ARMCX4, ASPSCR1, ASTE1, ATAT1, ATP6V0E2, BAHCC1, BDH1, BOLA1, C11orf21, C1QTNF3, C8orf33, C8orf44, CACNA2D3, CBFA2T3, CCR2, CD1D, CEBPA, CHST10, CRYL1,
CWF19L1, DHODH, DPY19L2P2, DUSP6, ELP6, FAM50B, FAM86B1, FCGRT, FLT3, GPR27, HPSE, IFNA14, IFT46, KCNN2, LIMD2, LINC00339, LRRC20, MAGEB2, MAGEH1, MAPKAP1, MLPH, MMACHC, MOCS3, MS4A6A, MYC,
NAT10, NFE2, NFKBIL1, NOD1, NPFFR1, NTSR1, P2RY6, PCYT2, PDLIM2, PHC1, PLA2G12A, PLA2G15, POLR1F, PPM1H, PRF1, PRKCZ, PRMT7, RAB13, RBFOX1, RCL1, RNASE2, RNF122, S100A12, SALL2, SEMA3G,
SERINC5, SGMS1, SLC22A4, SLC25A23, SLC43A1, SLITRK5, SPATA20, SPRYD7, SYTL2, TFAP4, THBS3, TNFRSF12A, TRMU, TXLNG, UNG, VN1R1, WDR3, ZNF10, ZNF16, ZNF215, ZNF268, ZNF428, ZNF493, ZNHIT2
